Organism: Homo sapiens
Source: Harmonizome dataset LINCS L1000 CMAP CRISPR Knockout Consensus Signatures
Set type: gene perturbation
Association: gene-gene associations by differential expression of gene A following perturbation of gene B
Measurement: gene expression by L1000 assay

Increased expression (248):
SERPINA1, CHI3L1, HSPA1A, ANXA3, H2BC12, ACSL1, ALDH1A1, SUV39H1, MNDA, NOTCH2NLA, AQP9, CKS2, FCN1, KRT18, S100A11, NEK2, EPCAM, UGT2B28, ITGAE, NPC2, FGF13, PPP2R3C, POLE2, TIMP1, FIS1,
XYLT1, MAGEA12, CRABP1, CYP1B1, CEACAM8, CDC20, MYBL1, CENPE, S100A12, FPR1, F13A1, BANF1, NOTCH2, CMTM6, CLIC3, JADE3, EFNB2, LPIN2, CPB1, IL1R1, ELANE, MICAL2, TARP, ARG2, GATA6,
ELF5, GCA, CYBB, PMM2, MAGEA3, TRMT112, FCER1A, ZBTB18, E2F2, GPR37, KIF20A, TGFBI, MAP3K7CL, NCF2, PTPRE, SH3BP4, DEFA4, PAK1, HMGB2, FCER1G, HELLS, CSF3R, AUTS2, MPO, SH3BGRL3,
GTF3A, ENOPH1, DBF4, VTCN1, CCP110, PRPS2, LSM5, CAPG, TMEM131L, ITGBL1, MGAT2, CPD, MGAM, GYG1, IL1R2, ERI2, CLEC7A, CRISP3, TEX10, LGR5, ZC3H4, RAD23B, GABRP, LYRM1, TLR4,
H2AC8, BID, MS4A3, UGP2, UPF3A, PDE10A, WDR13, G3BP1, PCNA, HNRNPH1, TGOLN2, LYZ, H2BC9, CYP4F3, BAD, UTP14A, PLXND1, DACT1, SNRPD1, APMAP, MNS1, SLC24A3, TM9SF3, RAP2A, TBL1X,
SORL1, H2BC5, CD1E, ARG1, CNDP2, CMAHP, RFC3, SAXO6, NUP58, MYL12B, CCNB2, SLC25A13, PENK, IGFBP2, MRPL20, RCHY1, MT1M, DAD1, TPSAB1, GBA1LP, LECT2, MAGEA4, CIAPIN1, UXT, PNN,
KIF1A, CLEC5A, SAP30, RNF41, RAB11FIP2, SRPK2, MARCHF8, LRP2, TPTE, GRB14, SLC3A1, MT1X, ANO3, LEF1, TMEM254, WFDC2, ADGRE2, EDRF1, EHHADH, CHIC2, CAB39, RSRP1, F5, PLAAT1, RAB8A,
RTRAF, RTN1, TARDBP, MSMB, HPN, ASPM, LSM6, SMYD2, SYCP2, TASP1, SEC11A, CLEC10A, EGFL6, PPP3CA, VCAN, SLC25A14, CRP, TAF5, OIP5, MYG1, CYP2E1, ODC1, SETD6, NSDHL, SERP1,
ARHGAP44, PRTN3, DNAAF2, CABYR, MAD2L1, TXNL4B, OFD1, UGT2B4, SLC35A2, SHROOM2, KARS1, PDIA3, PLBD1, STK10, PPIH, CFP, NOAZFP, KLK2, HNRNPR, S100A10, PLA1A, OTUD3, UNC45A, EIF1AX, PFDN2,
CLCN4, PPIB, CEP76, SPOCK1, MUC1, CYP2B6, TIMM22, RNF6, COBLL1, DDAH1, C1orf56, OLFM4, ZNF45, MARCO, SHTN1, DPY19L2P2, ARGLU1, RPL10, DEPDC1, KMT5B, SC5D, TUT7, KIF14

Decreased expression (250):
IFI44L, CXCL14, S100A7, MX2, SELENOP, OAS1, MX1, PI3, CLEC2B, AQP3, MMP10, TSPAN7, OAS3, RTN2, IFI44, DLD, RPS4Y1, HPGD, C3, USP18, PRKAR2B, RSAD2, JCHAIN, ISG15, GRB7,
ISG20, IFIT1, HEY1, GJA1, IFIT3, CSNK1E, MZB1, C1R, SOWAHC, ID1, ALDH1A3, LAPTM4B, OAS2, ATF3, CAMK2N1, SIK1, CAV1, BST2, CHGB, ATP2A2, AKR1B10, IFI35, LY6D, PALLD, POU2AF1,
LAMP3, SERPINB3, SEPTIN10, ACKR3, COL15A1, FOSL1, FCGBP, FGFBP1, PTPRK, IRF7, COL6A2, FST, NELL2, TBC1D8, TGFBR3, S100A2, SMAD3, EAF2, BACE2, ACSF2, IFITM1, NRN1, TRIP10, LYPD3, COL6A1,
TCF4, DES, RFC2, SEMA3B, HERC6, RHCG, NR2F1, LIF, ITM2C, TNC, ACTA2, UBE2J1, C1S, CLCA4, MXRA5, IFI27, YBX3, CEACAM1, TIMP3, LOXL1, LGALS3BP, SEL1L3, COL6A3, PEG3, DUSP5,
DNAJB9, TPD52, ENO2, PSIP1, TPBG, SPON1, AKR1B1, CYP26B1, A2M, LPP, AHNAK2, FSTL1, CXCL8, CXADR, ADCY2, KRT13, TNFAIP2, NDN, ITGB4, IL15RA, SPEN, DHRS9, APOBEC3G, COG7, CXCL3,
REG1A, BAMBI, SEMA3C, PGAM1, SEMA3A, PLTP, ECM1, IFIH1, ID3, MBOAT7, TYRP1, NT5E, TCEAL9, SPARC, TNFRSF17, FABP4, XAF1, LMO2, PLVAP, CCN2, SRC, HLTF, GIPC1, ATF4, ASPH,
LHFPL6, FKBP11, ITGA6, ITGA3, KLF10, RPS6KA1, LAMA5, DDX60, SPATS2L, FBLN1, HSPA13, BMERB1, ARHGEF12, TRIP6, STOM, CSRP2, RIGI, SERPINB4, AQP1, MALL, S100A14, UBE2L6, CXCL1, CASP10, CXCL11,
SPARCL1, DENND2B, TM7SF2, DDR1, TUBB2A, IDO1, MMP11, BTG3, DUSP6, FHOD3, COLEC12, EEF1A2, DDX11, HSD17B8, ME2, MAFF, SH3BGR, TNFSF10, KLK10, TYR, PLAU, HOXB7, COG5, EFNA3, RHOF,
LMNA, TSPAN3, SERPINB6, LAMB3, SLAMF7, FSCN1, PARD3, RAB25, F2R, FLNA, SDC1, B3GNT3, MDK, PGGHG, MFAP4, CCL22, LDLR, HERC5, NFE2L1, ARID5B, DNAJC12, AIM2, SOBP, CYP24A1, MMP3,
PLAT, NPAS2, KRT6A, CLCA2, EIF1AY, PTPRZ1, BPHL, MAL, LPAR1, INAVA, WARS1, PFKL, CAST, ARID4B, CEACAM5, GREM1, SPRR2B, EPHA2, MTUS1, GARS1, FXYD3, GAS1, GYPC, NTRK2, CRABP2

Set: ACTA1
actin, alpha 1, skeletal muscle. The product encoded by this gene belongs to the actin family of proteins, which are highly conserved proteins that play a role in cell motility, structure and integrity. Alpha, beta and gamma actin isoforms have been identified, with alpha actins being a major constituent of the contractile apparatus, while beta and gamma actins are involved in the regulation of cell motility. This actin is an alpha actin that is found in skeletal muscle. Mutations in this gene cause nemaline myopathy type 3, congenital myopathy with excess of thin myofilaments, congenital myopathy with cores, and congenital myopathy with fiber-type disproportion, diseases that lead to muscle fiber defects. [provided by RefSeq, Jul 2008] (NCBI Entrez Gene Database, 58)
Link: https://ncbi.nlm.nih.gov/gene/58
